# 17beta-estradiol_mouse_uterus_GSE38800_ligand:122

Organism: Mus musculus
Source: Enrichr library Ligand Perturbations from GEO
Set type: genes differentially expressed after treatment with a ligand
Resource: http://www.ncbi.nlm.nih.gov/geo/

Up-regulated or higher (400):
Erg28 Pgcka1 Fmc1 Rab5if Rbis Atp5mj 2610303G11Rik 3000002C10Rik Acadvl Acta1 Acta2 Actc1 Actg1 Actg2 Akr1a1 Aldoa Anp32b Anpep Anxa1 Anxa2 Anxa5 Ap1s1 Armc7 Arpc1b Atp1a1
Atp5f1a Atp5f1b Atp5f1c Atp5f1e Atp5mc1 Atp5mc2 Atp5mc3 Atp5me Atp5mf Atp5mk Atp5pd Atp5pf Atp5po Aurkaip1 Azi2 Birc5 Bspry Bst2 C1qbp C3 Calm2 Calr Capzb Cbr2 Ccnb2
Cct2 Cct5 Cct7 Cd14 Cd24a Cd34 Cdc37 Cfb Chchd1 Chchd2 Ckap4 Ckb Ckmt1 Clca1 Cldn7 Clic1 Clu Cndp2 Cnn1 Coa3 Col1a1 Col1a2 Col3a1 Col6a1 Col6a4
Cope Cops6 Cox14 Cox17 Cox4i1 Cox5a Cox5b Cox6a1 Cox6c Cox7a2 Cox7b Cox7c Cox8a Coxfa4 Crip1 Cryz Cs Ctsb Ctsh Ctsl Cyc1 Dbi Dctpp1 Ddit4 Ddost
Defb2 Des Dhcr24 Dio2 Dnajc15 Dnajc19 Dnpep Dynlt1b Ebp Edf1 Eef1b2 Eef1g Ehmt2 Eif3l Eif4h Eif5a Elob Elof1 Erh Erlin2 Erp29 Etfb Ezr Fbl Fkbp10
Fkbp7 Flna Fh1 Fxyd4 G6pdx Glrx3 Gm13777 Gmnn Gnb2 Gng5 Golm1 Gpx1 Gpx8 Grb7 Grn Gsto1 H1f10 H2ac1 H2ac20 H2aj H2ax H2az1 H3f3a Hba-a1 Hba-a2
Hbb-bt Hddc2 Hint1 H2ac10 Hmgb1-rs17 Hmgn1 Hmgn2 Hnrnpa3 Hnrnpab Hnrnpm Hsp90aa1 Hsp90ab1 Hsp90b1 Hspa5 Hspa8 Hspd1 Hspe1 Htra1 Ifi27l2a Ifitm3 Impdh2 Klf4 Krt18 Krt19 Krt7
Krt8 Krtap4-6 Lars2 Ldha Ldlr Lgals1 Lgals3bp Lmna Lsm4 Lsr Ltf Lum Ly6c2 Maged2 Magoh Mal2 Mcm6 Mcts1 Mdh2 Mif Mknk2 Mogat2 Morf4l2 Mrfap1 Mrpl12
Mrpl14 Mrpl20 Mrpl28 Mrpl33 Mrps16 Mrps28 Msx3 Mtch1 Muc20 Myl9 Mylk Naa38 Ndufa1 Ndufa13 Ndufa2 Ndufa5 Ndufa9 Ndufb10 Ndufb11 Ndufb2 Ndufb4 Ndufb6 Ndufb7 Ndufb8 Ndufb9
Ndufc2 Ndufs5 Ndufs6 Ndufv1 Nedd8 Nenf Ngef Ngfr Nhp2 Nme2 Npm1 Ca2 Nucleolin Oas1f Oaz1 Odc1 Or12d12 P4hb Padi1 Paox Park7 Pcbp1 Pcdhb9 Pcna Pcolce
Pcp4 Pdia3 Pdia6 Pepd Pgam1 Pgk1 Phb2 Gpi1 Pigt Plac8 Plp2 Pola1 Polr1c Pomp Ppa1 Ppia Ppib Ppp1ca Ppp1r14b Prdx1 Prdx2 Prxl2a Psma1 Psma2 Psma5
Psma6 Psma7 Psmb10 Psmb3 Psmb4 Psmb5 Psmb6 Psmd3 Ptms Raly Ramp3 Ran Rasl2-9 Rbbp7 Rbm14 Rbm3 Rcc2 Rcn1 Rcn3 Rhoc Rnaseh2c Rnaset2b Rnf128 Rnpep Romo1
Rpl10a Rpl15 Rpl22l1 Rpl3 Rpl35 Rpl36a Rpl39 Rpl41 Rpl7a Rplp0 Rpn1 Rpn2 Rps2 Rps26 Rps27l Rpsa Rtp4 S100a10 S100a6 Sdf2 Sdhb Sdhd Sec61a1 Sec61b Sec61g
Selenof Selenow Sem1 Serf2 Serpina1d Serpinf1 Serpinh1 Sftpd Sh3bgrl3 Slc25a4 Slc25a5 Slc39a4 Slc39a7 Slc40a1 Smdt1 Snrpf Snrpg Sod2 Sparc Spcs1 Spon2 Sprr2f Ssr4 Suclg1 Sumo1
Surf4 Svbp Swi5 Tagln Tagln2 Taldo1 Tceal9 Tgm2 Thyn1 Timm13 Tkt Tktl1 Tmed10 Tmed3 Tmed9 Tmsb4x Tnni2 Tpi1 Tpm1 Tpm2 Tpm4 Trmu Trpv6 Tspan1 Tuba1a
Tuba1b Tuba1c Tubb5 Tubb2a Tufm Txn1 Txndc17 Ubl4a Ufc1 Uqcc2 Uqcr10 Uqcr11 Uqcrb Uqcrc1 Uqcrc2 Uqcrh Uqcrq Urah Vdac1 Vdac3 Vim Vkorc1 Wdr1 Wfdc2 Ybx1

Down-regulated or lower (200):
Uba52 Eif4a2 Plekhs1 Tspan4 Gabarapl1 Gstm3 Penk Sun1 Cxcl12 Rpl28 Rps23 Egfbp2 Erdr1x Pacsin3 Rarres2 Rps20 Snrnp70 Ltbp4 Pdgfrb Rdm1 Gm6607 Rps3 Zfp36l1 Rpl23a Aqp1
Ccdc85b Ppm1l Serinc1 Itgb5 Rpl26 Rps18 D10Bwg1070e Kcnj8 Pura Pagr1a Rpl23 Mgp Rsrp1 Cpe Rplp2 Rgma Rnase4 Gstm1 Strn3 Haus4 Neat1 Prelp Gjc1 Rps24 Rabac1
Zfp503 Rps29 Fermt2 Plekho1 Rps17 Zc3h11a Tmem158 LOC433197 Rps16 Rpl12 Myl6 Nme7 Rps14 Malat1 Sfrp2 Hnrnph1 Cirbp Rpl19 Prnp Rgs2 Igf2r Pdlim3 Use1 Mapk8ip3 Id3
Ldhb Fbxo32 Gsn Fbln1 Rpl30 Rpl5 Cd83 Rpl37a Nisch Mmp11 Selenop Cox7a2l Sparcl1 Zbtb20 Atf5 Txnip Inmt Eef1a1 Pbxip1 Ddx5 Hdac5 Mat2a Rpl11 Il17d Galnt15
Numa1 Meis2 Rpl18a Rps27 Pamr1 Zbtb4 Tbx3 H2az2 Crybg3 Irf2bp2 Gas6 Rplp1 Apoe Htra3 Fxyd6 Acbd4 Cfh Eif3h Rps5 Ccn2 C1s1 Serping1 Csnk1e Luc7l3 Hbegf
Srrm2 Ndrg1 mt-Co2 Palld Zyx Fth1 Rps21 Lims2 Abhd4 Fau Ppp1r21 Timp2 Rps12 H3f3b Plat Rps28 Son Gas5 Rps4x Plpp3 Sprr2a1 Rps8 Timp3 Rpl38 Arhgef25
Mmp14 Map1lc3b Btg1 Itm2b Rpl17 Chchd10 Ndrg2 Dcn Sun2 Pdzrn3 Clasrp Slc6a6 H2-T23 Mgrn1 Sorbs1 Laptm4a Rpl9 Dbp Thy1 Adamdec1 Sqstm1 Ppp3ca Klk1b24 Selenbp2 Selenbp1
Cavin2 Tgfbi Pdxk Fhl1 Slc24a3 Cldn5 Ptprz1 Tpt1 Cst3 Rps3a1 Mfge8 Pcmtd1 Bdh2 Lzts2 Cdkn1c Efemp1 Rpl8 Ddx17 Matn2 Aldh1a1 Cnbp Echdc2 Nbl1 Rpl13 Rps19

Study: GSE38800
